Organism: Homo sapiens
Source: Enrichr library RummaGEO DrugPerturbations 2025
Set type: genes differentially expressed after treatment with a drug or compound
Resource: https://rummageo.com/

Up-regulated or higher (10):
ANP32B, CCT8, DDX39B, MAPRE1, NAP1L4, PCMT1, PSMD2, TMX4, TXNRD1, YWHAB

Down-regulated or lower (311):
A4GALT, ACOT9, ADAM19, ADAMTSL3, ADGRF1, AFF2, AFF3, AHI1, AKT3, ALPK1, ALS2, ANGPTL7, ANKLE2, ANKRD33B, ANKRD36, ANKRD44, ANXA3, APOBEC3C, APOBEC3F, ARAP2, ARHGAP31, ARHGEF12, ARHGEF3, ARID5B, ARMH1,
ARRB1, ARSG, ATAD3C, ATF7IP2, ATL3, ATXN1, ATXN2, B3GALT2, BATF3, BCAT1, BCL2, BHLHE40, BLOC1S6, C15orf40, C2CD3, C5AR1, CASP10, CC2D2A, CCDC30, CD244, CD84, CDPF1, CFAP251, CFAP92, CFLAR,
CHI3L2, CHST12, CIITA, CLEC2D, CLIP4, CPLANE1, CR2, CRACD, CREB3L2, CRX, CSKMT, CSPP1, CTHRC1, CTSH, CUX1, CYTH1, DCAF16, DDB2, DENND2D, DNAH11, DNHD1, DOCK7, DOCK9, DPF3, DPYD,
DYDC1, EGR1, EMP2, ENTPD4, EPAS1, EPB41L2, EPHA6, EPN2, EPSTI1, ERBB3, ERG, ERGIC1, ERICH1, ERN1, ETS2, ETV6, F2RL2, FAM135A, FAM228B, FAM241A, FASN, FAXDC2, FBXW8, FFAR2, FMNL3,
FRK, FRMD4A, FRMD7, GAB2, GAB3, GASK1A, GBP1, GCNT1, GDF11, GHR, GIMAP1, GIMAP6, GIMAP7, GOLGA3, GPR155, GUCY1B1, H1-2, HACE1, HELB, HHIP, HIVEP3, HLA-DQA1, HMBOX1, IFTAP, IL22RA1,
INTU, IQCN, IQGAP2, IRF1, ITGAL, ITPR2, JAKMIP1, JAKMIP2, KCNA3, KCNAB1, KIAA1328, KLHL33, KLHL6, KMT2C, L3MBTL1, LMO2, LONP1, LONRF2, LRRC2, LSP1, LY9, LZTS1, MACC1, MBNL1, MCF2L2,
MDFIC, MDM2, MDM4, MED13L, MEIOC, MIDEAS, MORC4, MUC21, MYBL1, MYO1B, NABP1, NBEAL1, NBPF10, NCALD, NCAPG, NCR3LG1, NEB, NEDD4, NEDD9, NEK5, NFATC2, NOPCHAP1, NOTCH2NLC, NPIPB13, NPIPB2,
NPIPB5, OAS1, OAS2, OPHN1, OR14J1, OR2M3, OR4F17, OR4K17, OR51E2, OR6A2, OXR1, P2RX5, PAG1, PAWR, PCDHB3, PCDHB4, PCNX2, PDE7A, PEX5L, PIEZO2, PIGU, PIK3C2B, PLAUR, PLEKHA5, PLEKHM1,
PLXNA2, POLR2J3, POU5F2, PPIL6, PRDM8, PREX1, PRKCB, PRSS21, PTGER4, PTGFRN, PTGR1, PTPRE, PTRH2, PYHIN1, RAB11FIP1, RAB44, RABGAP1L, RASSF2, RCBTB2, RDH10, RDH13, RGPD2, RGPD3, RHEX, RHOBTB1,
RNF130, RNF144A, RNF213, RNLS, RPS6KA5, RSPH9, RYR2, SCML1, SCN8A, SCUBE3, SEC31B, SERINC5, SKAP1, SLAMF1, SLC18A2, SLC22A25, SLC2A5, SLC35E3, SLC4A8, SLC5A3, SLC6A14, SLC6A20, SLFN12L, SLFN13, SMAGP,
SNAI1, SNX19, SORL1, SPDYE16, SPRY1, SRY, ST3GAL1, STAT4, STK24, STON2, SYNE1, SYNE3, SYT1, TAFA2, TBC1D4, TBC1D8B, TBC1D9, TCIRG1, TESC, TESPA1, TFPI, TIGD1, TMEM132D, TMEM26, TMEM65,
TNFSF8, TNRC6B, TP53INP1, TRAF5, TRNT1, TSHR, TXNIP, TYW1B, UGGT2, UNC80, USP20, USP9Y, UTRN, VAV3, VPS13B, VPS13C, VSIR, WDPCP, ZBTB20, ZCCHC14, ZMAT3, ZNF121, ZNF154, ZNF329, ZNF382,
ZNF460, ZNF483, ZNF528, ZNF567, ZNF66, ZNF704, ZNF718, ZNF827, ZNF879, ZNF91, ZNG1C

Gene list: GSE182680,GSE182683 10 V 6 DEXAMETHASONE HUMAN
Study: GSE182680, GSE182683
